Gene list: CPC016 HT29 6H-sdz nkt 343-10.0
Species: Homo sapiens
Database: Enrichr library LINCS L1000 Chem Pert
Set type: genes differentially expressed after treatment with a drug or compound
Resource: https://clue.io/

Up-regulated or higher (14):
- ABL1 (ABL proto-oncogene 1, non-receptor tyrosine kinase)
- NOTCH1 (notch receptor 1)
- CLPX (caseinolytic mitochondrial matrix peptidase chaperone subunit X)
- SLC25A16 (solute carrier family 25 member 16)
- ASMT (acetylserotonin O-methyltransferase)
- AMZ2 (archaelysin family metallopeptidase 2)
- FAM149B1 (family with sequence similarity 149 member B1)
- ADH5 (alcohol dehydrogenase 5 (class III), chi polypeptide)
- ASGR2 (asialoglycoprotein receptor 2)
- NUBP2 (NUBP iron-sulfur cluster assembly factor 2, cytosolic)
- CBFA2T2 (CBFA2/RUNX1 partner transcriptional co-repressor 2)
- APOC4 (apolipoprotein C4)
- PLS1 (plastin 1)
- TMEM258 (transmembrane protein 258)

Down-regulated or lower (24):
AGXT, APEH, APOA1, CACNA1I, CXCR4, DPM3, DTNA, FPGS, HAVCR1, IL16, INPP5D, ITGA2B, ITIH3, KAT8, L1CAM, LAMP2, RACGAP1, SNHG20, SYNRG, ZNF783, ZNF79, ZNHIT2, ZNHIT3, ZNHIT6
